Gene set: LJP008 HCC515 24H-JW55-10
Species: Homo sapiens
Database: Enrichr library LINCS L1000 Chem Pert
Set type: genes differentially expressed after treatment with a drug or compound
Resource: https://clue.io/

Up-regulated or higher (57):
- AGR2 (anterior gradient 2, protein disulphide isomerase family member)
- AKAP12 (A-kinase anchoring protein 12)
- ALDOA (aldolase, fructose-bisphosphate A)
- APOA1 (apolipoprotein A1)
- APOA2 (apolipoprotein A2)
- ATP2B1 (ATPase plasma membrane Ca2+ transporting 1)
- ATP8A1 (ATPase phospholipid transporting 8A1)
- BEX1 (brain expressed X-linked 1)
- CASP7 (caspase 7)
- CD36 (CD36 molecule (CD36 blood group))
- CFB (complement factor B)
- CFD (complement factor D)
- CPD (carboxypeptidase D)
- CRIP1 (cysteine rich protein 1)
- CTSC (cathepsin C)
- CXCL5 (C-X-C motif chemokine ligand 5)
- CYBA (cytochrome b-245 alpha chain)
- DHCR24 (24-dehydrocholesterol reductase)
- DPP4 (dipeptidyl peptidase 4)
- E2F2 (E2F transcription factor 2)
- ERAP2 (endoplasmic reticulum aminopeptidase 2)
- F13A1 (coagulation factor XIII A chain)
- FST (follistatin)
- GAB2 (GRB2 associated binding protein 2)
- GDF15 (growth differentiation factor 15)
- GFOD1 (Gfo/Idh/MocA-like oxidoreductase domain containing 1)
- GMDS (GDP-mannose 4,6-dehydratase)
- GPC3 (glypican 3)
- GSN (gelsolin)
- LPCAT4 (lysophosphatidylcholine acyltransferase 4)
- MAN1A1 (mannosidase alpha class 1A member 1)
- MAP7 (microtubule associated protein 7)
- MXI1 (MAX interactor 1, dimerization protein)
- MYO6 (myosin VI)
- NEAT1 (nuclear paraspeckle assembly transcript 1)
- NEDD9 (neural precursor cell expressed, developmentally down-regulated 9)
- NFATC3 (nuclear factor of activated T cells 3)
- PDCD4 (programmed cell death 4)
- PEG3 (paternally expressed 3)
- PPIB (peptidylprolyl isomerase B)
- PRR7 (proline rich 7, synaptic)
- QPRT (quinolinate phosphoribosyltransferase)
- ROBO1 (roundabout guidance receptor 1)
- RRS1 (regulator of ribosome synthesis 1)
- SCG2 (secretogranin II)
- SEPHS2 (selenophosphate synthetase 2)
- SPP1 (secreted phosphoprotein 1)
- SST (somatostatin)
- SULT1A1 (sulfotransferase family 1A member 1)
- TF (transferrin)
- TFF1 (trefoil factor 1)
- TRD (T cell receptor delta locus)
- USP7 (ubiquitin specific peptidase 7)
- VDAC1 (voltage dependent anion channel 1)
- VWA5A (von Willebrand factor A domain containing 5A)
- YBX3 (Y-box binding protein 3)
- ZNF91 (zinc finger protein 91)

Down-regulated or lower (67):
- ALCAM (activated leukocyte cell adhesion molecule)
- ALDH1A2 (aldehyde dehydrogenase 1 family member A2)
- ALDH1A3 (aldehyde dehydrogenase 1 family member A3)
- ASNS (asparagine synthetase (glutamine-hydrolyzing))
- AUTS2 (activator of transcription and developmental regulator AUTS2)
- AZGP1 (alpha-2-glycoprotein 1, zinc-binding)
- BIRC5 (baculoviral IAP repeat containing 5)
- BTG3 (BTG anti-proliferation factor 3)
- CAVIN3 (caveolae associated protein 3)
- CCN1 (cellular communication network factor 1)
- CD14 (CD14 molecule)
- CDC42 (cell division cycle 42)
- CSRP2 (cysteine and glycine rich protein 2)
- CTSH (cathepsin H)
- CXCL10 (C-X-C motif chemokine ligand 10)
- CXCL9 (C-X-C motif chemokine ligand 9)
- DCN (decorin)
- EGR2 (early growth response 2)
- EZH2 (enhancer of zeste 2 polycomb repressive complex 2 subunit)
- EZR (ezrin)
- F3 (coagulation factor III, tissue factor)
- FABP7 (fatty acid binding protein 7)
- FBN2 (fibrillin 2)
- GBP1 (guanylate binding protein 1)
- GNG12 (G protein subunit gamma 12)
- GPATCH8 (G-patch domain containing 8)
- GPRC5A (G protein-coupled receptor class C group 5 member A)
- HLA-DQA1 (major histocompatibility complex, class II, DQ alpha 1)
- HPRT1 (hypoxanthine phosphoribosyltransferase 1)
- IGFBP7 (insulin like growth factor binding protein 7)
- IGHD (immunoglobulin heavy constant delta)
- IGHM (immunoglobulin heavy constant mu)
- ISLR (immunoglobulin superfamily containing leucine rich repeat)
- KMO (kynurenine 3-monooxygenase)
- LTF (lactotransferrin)
- LUM (lumican)
- LYPLA1 (lysophospholipase 1)
- MAGEA3 (MAGE family member A3)
- MAGEA6 (MAGE family member A6)
- ME2 (malic enzyme 2)
- MET (MET proto-oncogene, receptor tyrosine kinase)
- MFAP3L (microfibril associated protein 3 like)
- MFAP5 (microfibril associated protein 5)
- NBL1 (NBL1, DAN family BMP antagonist)
- NR1H2 (nuclear receptor subfamily 1 group H member 2)
- PDE4B (phosphodiesterase 4B)
- POLE2 (DNA polymerase epsilon 2, accessory subunit)
- PRKD3 (protein kinase D3)
- PROM1 (prominin 1)
- PTN (pleiotrophin)
- RBP1 (retinol binding protein 1)
- RGS1 (regulator of G protein signaling 1)
- RGS2 (regulator of G protein signaling 2)
- RHOB (ras homolog family member B)
- SDC2 (syndecan 2)
- SEMA3C (semaphorin 3C)
- SFRP1 (secreted frizzled related protein 1)
- SNX7 (sorting nexin 7)
- SPARCL1 (SPARC like 1)
- TES (testin LIM domain protein)
- TEX30 (testis expressed 30)
- TMSB15B (thymosin beta 15B)
- TNFSF10 (TNF superfamily member 10)
- TPM1 (tropomyosin 1)
- YTHDF1 (YTH N6-methyladenosine RNA binding protein F1)
- ZBTB18 (zinc finger and BTB domain containing 18)
- ZFP36L1 (ZFP36 like 1 zinc finger CCCH-type)
